Set: Ipatasertib_COLO 205
Species: Homo sapiens
Database: Harmonizome dataset Tahoe Therapeutics Tahoe 100M Perturbation Atlas
Description: Ipatasertib perturbation in COLO 205 cell line (Tahoe Therapeutics)
Set type: drug perturbation
Association: gene-drug perturbation associations by differential expression of gene following drug perturbation
Measurement: gene expression by RNA-seq

Increased expression (100):
- GCLC (glutamate-cysteine ligase catalytic subunit)
- LRCH1 (leucine rich repeats and calponin homology domain containing 1)
- C6orf132 (chromosome 6 open reading frame 132)
- N4BP2L2 (NEDD4 binding protein 2 like 2)
- TRERF1 (transcriptional regulating factor 1)
- MAP7 (microtubule associated protein 7)
- AKAP13 (A-kinase anchoring protein 13)
- SCD (stearoyl-CoA desaturase)
- SPTBN1 (spectrin beta, non-erythrocytic 1)
- RUNX1 (RUNX family transcription factor 1)
- NAALADL2 (N-acetylated alpha-linked acidic dipeptidase like 2)
- MBNL2 (muscleblind like splicing regulator 2)
- MACC1 (MET transcriptional regulator MACC1)
- TPT1 (tumor protein, translationally-controlled 1)
- NFAT5 (nuclear factor of activated T cells 5)
- NCKAP5 (NCK associated protein 5)
- SMAD3 (SMAD family member 3)
- LPP (LIM domain containing preferred translocation partner in lipoma)
- ATXN1 (ataxin 1)
- SIPA1L2 (signal induced proliferation associated 1 like 2)
- MAP3K5 (mitogen-activated protein kinase kinase kinase 5)
- SERINC5 (serine incorporator 5)
- B4GALT5 (beta-1,4-galactosyltransferase 5)
- RBM47 (RNA binding motif protein 47)
- SMYD3 (SET and MYND domain containing 3)
- VCL (vinculin)
- MYO1E (myosin IE)
- YAP1 (Yes1 associated transcriptional regulator)
- PERP (p53 apoptosis effector related to PMP22)
- GAPDH (glyceraldehyde-3-phosphate dehydrogenase)
- RPS6 (ribosomal protein S6)
- ITGA2 (integrin subunit alpha 2)
- ALCAM (activated leukocyte cell adhesion molecule)
- AHI1 (Abelson helper integration site 1)
- BCL2L1 (BCL2 like 1)
- SEPTIN9 (septin 9)
- PHF3 (PHD finger protein 3)
- ELOF1 (elongation factor 1)
- PRAG1 (PEAK1 related, kinase-activating pseudokinase 1)
- ASPH (aspartate beta-hydroxylase)
- BTBD9 (BTB domain containing 9)
- RPL7L1 (ribosomal protein L7 like 1)
- ATP11A (ATPase phospholipid transporting 11A)
- FTL (ferritin light chain)
- MCTP1 (multiple C2 and transmembrane domain containing 1)
- MAN1A1 (mannosidase alpha class 1A member 1)
- TNRC6B (trinucleotide repeat containing adaptor 6B)
- ROCK2 (Rho associated coiled-coil containing protein kinase 2)
- BPTF (bromodomain PHD finger transcription factor)
- UBR2 (ubiquitin protein ligase E3 component n-recognin 2)
- PCCA (propionyl-CoA carboxylase subunit alpha)
- DSTN (destrin, actin depolymerizing factor)
- BICRAL (BICRA like chromatin remodeling complex associated protein)
- PDE4D (phosphodiesterase 4D)
- ANKRD17 (ankyrin repeat domain 17)
- NF1 (neurofibromin 1)
- TJP1 (tight junction protein 1)
- EFNB2 (ephrin B2)
- HCN1 (hyperpolarization activated cyclic nucleotide gated potassium channel 1)
- ANKRD11 (ankyrin repeat domain 11)
- EXT1 (exostosin glycosyltransferase 1)
- SPATA13 (spermatogenesis associated 13)
- TMTC2 (transmembrane O-mannosyltransferase targeting cadherins 2)
- MBNL1 (muscleblind like splicing regulator 1)
- IMMP2L (inner mitochondrial membrane peptidase subunit 2)
- SPRED1 (sprouty related EVH1 domain containing 1)
- TOX3 (TOX high mobility group box family member 3)
- RPS8 (ribosomal protein S8)
- CTNND1 (catenin delta 1)
- RAB10 (RAB10, member RAS oncogene family)
- RPS3 (ribosomal protein S3)
- DST (dystonin)
- SFTPA2 (surfactant protein A2)
- CTNNA1 (catenin alpha 1)
- CCND3 (cyclin D3)
- DPP4 (dipeptidyl peptidase 4)
- DNAJC3 (DnaJ heat shock protein family (Hsp40) member C3)
- AKAP9 (A-kinase anchoring protein 9)
- PLCB1 (phospholipase C beta 1)
- LLGL2 (LLGL scribble cell polarity complex component 2)
- ARHGEF12 (Rho guanine nucleotide exchange factor 12)
- PITPNC1 (phosphatidylinositol transfer protein cytoplasmic 1)
- TXNRD1 (thioredoxin reductase 1)
- PACSIN2 (protein kinase C and casein kinase substrate in neurons 2)
- TTC3 (tetratricopeptide repeat domain 3)
- CTBP2 (C-terminal binding protein 2)
- TNFRSF21 (TNF receptor superfamily member 21)
- ZBTB20 (zinc finger and BTB domain containing 20)
- PARP4 (poly(ADP-ribose) polymerase family member 4)
- PIBF1 (progesterone immunomodulatory binding factor 1)
- STK24 (serine/threonine kinase 24)
- ITGA3 (integrin subunit alpha 3)
- SNX29 (sorting nexin 29)
- RPL9 (ribosomal protein L9)
- AGAP1 (ArfGAP with GTPase domain, ankyrin repeat and PH domain 1)
- DSCAM (DS cell adhesion molecule)
- ABCC3 (ATP binding cassette subfamily C member 3)
- ENO1 (enolase 1)
- PAN3 (poly(A) specific ribonuclease subunit PAN3)
- RICTOR (RPTOR independent companion of MTOR complex 2)

Decreased expression (100):
- STAT1 (signal transducer and activator of transcription 1)
- CYP3A5 (cytochrome P450 family 3 subfamily A member 5)
- EPSTI1 (epithelial stromal interaction 1)
- RIGI (RNA sensor RIG-I)
- MX1 (MX dynamin like GTPase 1)
- PARP14 (poly(ADP-ribose) polymerase family member 14)
- STS (steroid sulfatase)
- SQSTM1 (sequestosome 1)
- HSP90B1 (heat shock protein 90 beta family member 1)
- GMDS (GDP-mannose 4,6-dehydratase)
- TXNIP (thioredoxin interacting protein)
- DDX60 (DExD/H-box helicase 60)
- MX2 (MX dynamin like GTPase 2)
- RNF213 (ring finger protein 213)
- H1-0 (H1.0 linker histone)
- ZMYND8 (zinc finger MYND-type containing 8)
- EGR1 (early growth response 1)
- FNDC3B (fibronectin type III domain containing 3B)
- ATP1B1 (ATPase Na+/K+ transporting subunit beta 1)
- LCN2 (lipocalin 2)
- EZR (ezrin)
- FOS (Fos proto-oncogene, AP-1 transcription factor subunit)
- CCNL1 (cyclin L1)
- RSAD2 (radical S-adenosyl methionine domain containing 2)
- PLSCR1 (phospholipid scramblase 1)
- DDX60L (DExD/H-box 60 like)
- NDRG1 (N-myc downstream regulated 1)
- APOL1 (apolipoprotein L1)
- PLSCR2 (phospholipid scramblase 2)
- SP100 (SP100 nuclear body protein)
- IFIT3 (interferon induced protein with tetratricopeptide repeats 3)
- ERRFI1 (ERBB receptor feedback inhibitor 1)
- ARHGAP26 (Rho GTPase activating protein 26)
- P4HA1 (prolyl 4-hydroxylase subunit alpha 1)
- NFKBIZ (NFKB inhibitor zeta)
- CXCL8 (C-X-C motif chemokine ligand 8)
- IFI6 (interferon alpha inducible protein 6)
- OAS2 (2'-5'-oligoadenylate synthetase 2)
- NCOA7 (nuclear receptor coactivator 7)
- NEDD9 (neural precursor cell expressed, developmentally down-regulated 9)
- XAF1 (XIAP associated factor 1)
- ATP10B (ATPase phospholipid transporting 10B (putative))
- TSC22D1 (TSC22 domain family member 1)
- SORBS1 (sorbin and SH3 domain containing 1)
- OASL (2'-5'-oligoadenylate synthetase like)
- SDC4 (syndecan 4)
- SAMD9 (sterile alpha motif domain containing 9)
- IFIT2 (interferon induced protein with tetratricopeptide repeats 2)
- LYZ (lysozyme)
- GRK3 (G protein-coupled receptor kinase 3)
- ZFP36L1 (ZFP36 like 1 zinc finger CCCH-type)
- SOD2 (superoxide dismutase 2)
- EGLN3 (egl-9 family hypoxia inducible factor 3)
- DDIT3 (DNA damage inducible transcript 3)
- NKD1 (NKD inhibitor of Wnt signaling pathway 1)
- IRF1 (interferon regulatory factor 1)
- NAMPT (nicotinamide phosphoribosyltransferase)
- IFIH1 (interferon induced with helicase C domain 1)
- PCK1 (phosphoenolpyruvate carboxykinase 1)
- JUN (Jun proto-oncogene, AP-1 transcription factor subunit)
- ABCA1 (ATP binding cassette subfamily A member 1)
- STK39 (serine/threonine kinase 39)
- SERPINB1 (serpin family B member 1)
- SDCBP (syndecan binding protein)
- GBE1 (1,4-alpha-glucan branching enzyme 1)
- TOP2A (DNA topoisomerase II alpha)
- ERO1A (endoplasmic reticulum oxidoreductase 1 alpha)
- IGFBP3 (insulin like growth factor binding protein 3)
- SAMD9L (sterile alpha motif domain containing 9 like)
- IFI27 (interferon alpha inducible protein 27)
- PARP9 (poly(ADP-ribose) polymerase family member 9)
- POLR2A (RNA polymerase II subunit A)
- TNFSF10 (TNF superfamily member 10)
- CEMIP (cell migration inducing hyaluronidase 1)
- HMGCS1 (3-hydroxy-3-methylglutaryl-CoA synthase 1)
- KDM3A (lysine demethylase 3A)
- SDCBP2 (syndecan binding protein 2)
- PLA2G2A (phospholipase A2 group IIA)
- KYNU (kynureninase)
- FHIP1A (FHF complex subunit HOOK interacting protein 1A)
- DYNC2I1 (dynein 2 intermediate chain 1)
- KIF16B (kinesin family member 16B)
- GNPDA1 (glucosamine-6-phosphate deaminase 1)
- ARRDC3 (arrestin domain containing 3)
- LAP3 (leucine aminopeptidase 3)
- OXSR1 (oxidative stress responsive kinase 1)
- CMPK2 (cytidine/uridine monophosphate kinase 2)
- CYSTM1 (cysteine rich transmembrane module containing 1)
- CATSPERB (catsper channel auxiliary subunit beta)
- NPSR1 (neuropeptide S receptor 1)
- FBXO39 (F-box protein 39)
- TNFRSF10B (TNF receptor superfamily member 10b)
- OAS3 (2'-5'-oligoadenylate synthetase 3)
- ATP1A4 (ATPase Na+/K+ transporting subunit alpha 4)
- GRIN2B (glutamate ionotropic receptor NMDA type subunit 2B)
- TRA2A (transformer 2 alpha homolog)
- TRIM22 (tripartite motif containing 22)
- ARF4 (ARF GTPase 4)
- ACSL4 (acyl-CoA synthetase long chain family member 4)
- PMP22 (peripheral myelin protein 22)
